Organism: Mus musculus
Source: Enrichr library Gene Perturbations from GEO
Set type: genes differentially expressed after knockdown, knockout, mutation or overexpression of the named gene
Resource: http://www.ncbi.nlm.nih.gov/geo/

Up-regulated or higher (321):
2810427A07Rik, 5330406M23Rik, 6030422H21Rik, 9530086O07Rik, Acaa2, Acacb, Acadm, Ackr4, Actr3b, Adrb2, Adrm1, Adss1, Agfg1, Ahcy, Ahsg, Akap12, Alb, Aldh1a1, Aldob, Ambp, Amd1, Amfr, Anapc5, Ank, Apoa1,
Apoa2, Apoa5, Apoc1, Apoc3, Apoc4, Apoh, Apold1, Apom, Arhgap44, Arrdc2, Asb14, Asnsd1, Atf1, Atf3, Atp5f1c, Azgp1, Bag1, Bag3, Bag6, BC005537, BC010981, Bhlhe40, Bhmt, Bpnt2, Brd9,
Btg2, C1qbp, C1rb, C3, C78339, Cacna1s, Cbfb, Ccdc43, Ccn1, Ccn2, Cct2, Cct6a, Cct7, Cd24a, Cebpd, Ces1c, Ces3b, Chac1, Chchd10, Cisd1, Cish, Cited2, Cmya5, Cnih1, Cox8b,
Cps1, Creb3, Csgalnact2, Csnk2b, Ctxn3, Cul3, Cyfip1, Cyp2a5, Cyp2e1, Cyp3a11, D730035F11Rik, Dbp, Ddit4, Ddit4l, Depp1, Dnaja1, Dnajb1, Dnajb9, Dnajc15, Dusp1, Dvl1, E330022O07, Ech1, Eef1a2, Eepd1,
Egr1, Egr2, Eif1, Eif3f, Eif3k, Elovl5, Ephx2, Erdr1x, Errfi1, F2, Fabp1, Fbp1, Fbxo32, Fga, Fgb, Fgg, Fmod, Fos, Fosl2, Gadd45g, Gc, Gjb2, Glrx, GM19831, Gm8225,
Gnmt, Got1, Gpd2, Gpr155, Gpx1, Gpx3, Gstm1, Gstm5, Gstp1, H2-Q10, Hamp, Hamp2, Hars1, Hax1, Hba-a2, Hbb-b1, Hikeshi, Hint1, Hjv, Hoxc10, Hpd, Hpx, Hsd11b1, Hsp90ab1, Hspa1b,
Hspa8, Hspb1, Hspd1, Hsph1, Idh3g, Ifnar2, Immp1l, Inmt, Iqsec2, Irf2bp2, Itih3, Itih4, Jun, Kcmf1, Kctd6, Kdg4, Klf10, Klf4, Klhl21, Klhl41, Klhl8, Kng1, Kpna4, Ky, Lbx1,
Ldha, Ldhb, LOC100048884, LOC100502705, LOC100503214, LOC100504128, Lpin1, Lrrc2, Lsm14b, Maf, Mafb, Map4, Mapkapk5, Mars1, Mib1, Mn1, Mpc1, Mrpl11, Mrps18b, Mrps24, Msrb3, Mt1, Mt2, Mug3-ps, Mybpc2,
Myh4, Myh6, Naa50, Nbdy, Ndufc1, Ndufs3, Ndufs7, Ndufv1, Nek9, Nfil3, Nfkbia, Noc4l, Nr4a1, Nrap, Odc1, Orm1, Otud1, Pah, Park7, Parm1, Pdk2, Pebp1, Pfkfb3, Pgm2, Phkb,
Phyh, Pink1, Plekhb1, Rbp4, Pon1, Prdx3, Prkab2, Prpf19, Psma7, Psmc3, Psmc4, Psmd8, Ptges3, Ptp4a3, Pygm, Pzp2, Rab28, Rasd2, Reep6, Retreg1, Rffl, Rgn, Rgs2, Rhob, Rilpl1,
Rnf126, Zfp36, Rnf150, Rpl10a, Rpl36, Rpl3l, Rpl4, Rpl9, Rplp0, Scn4b, Sdc4, Sephs2, Serpina1a, Serpina1c, Serpina3k, Serpinb6a, Serpinc1, Sgcd, Slc12a2, Slc25a13, Slc25a20, Slc25a3, Slc25a47, Slc27a5, Slc2a4,
Slc40a1, Smox, Smpdl3a, Snx17, Sqstm1, Srxn1, Stip1, Tbx15, Tcea3, Me1, Thap12, Thbs1, Tigd3, Timm23, Tma7, Tmcc2, Tmed10, Tmem223, Tmod4, Trf, Trim63, Tsc22d3, Ttr, Tuba4a, Tuba8,
Twf2, Txlnb, Uap1, Ubac1, Ubb-ps, Ubc, Ube2d1, Ubl7, Ufc1, Ugdh, Ugt1a10, Urah, Uroc1, Usp2, Uspl1, Vdac2, Vldlr, Vtn, Wdr45, Wwp1, Zcrb1

Down-regulated or lower (279):
Acot9, Smpx, Mlf1, Zranb2, Shisa5, Tubb5, Mcf2l, Sumo1, GM2397, Uqcr11, H2bc21, Msl3, Gm10221, LOC624295, Plin4, Gm12191, Atp5mc3, Fau, LOC100504949, Rps19, Ptma, Dpt, Cox7a1, Itgb1bp2, Brk1,
Pfdn1, Prxl2c, Irs1, Coxfa4, Ca3, Mcur1, Fxyd1, Pdk4, Rps9, Gm5526, Gm7536, H3f5, Btbd19, Padi2, Tnmd, Rps5, Atp5me, Rrs1, Coro1a, Ndufs1, Idh1, Vasp, Myl1, Tnnc2, Sat2,
Atp5pb, Pgk1, Rassf3, Gm12481, Nid1, Rbbp7, Col6a1, Ryr1, Col4a2, Mylk4, Morf4l1-ps1, 2700079J08Rik, Ttc9, Fxyd5, Myl2, Rps15a, Itm2a, Fscn1, F630007L15Rik, Bglap2, Srp14, Rpl39-ps1, Ewsr1, Ss18l2, Rpl37a,
Tbca, Gm9790, Dtx3l, Lcp1, Tpm1, Col1a1, Ly86, Col4a1, Phlda3, 1110002E22Rik, Rpl19, Rps27rt, Cnn2, Gm13430, Jund, Cox6c, Ifi30, Klhl13, Fam120aos, Tgm2, Calr, S100a11, Cdk8, Pomp, Ly6e,
Speer4a2, Mylpf, Gm20747, H19, Rpl21, Mirlet7d, Mrfap1, Grb10, Spib, Efhd2, Arf6, Jup, Atp6v1g1, Dnmt1, Itih5, Eef1a1, Rpl3, Asah1, Rpl38, Uqcrfs1, Rps7, Retnla, Rplp1, Pptc7, Glycam1,
Tuba1b, Fkbp3, LOC381765, Rbx1, Tnni1, Myh7, Tnnc1, Srp19, Ptdss1, Pls3, Mybph, Adcy7, Rpl11, H2-Eb1, Tnnt3, Igkv6-23, Lrrc8d, S100a9, Cd79b, Crip1, Fhl1, Tomm70a, Sult1a1, Ppia, Eif5a,
Myom2, Ddx17, Ckmt2, AW112010, Ccl21a, Cd74, Sgk1, Mtres1, Col5a2, Dbi, Sem1, Rtn2, Tuba1a, Col1a2, H2bc4, Nedd8, Lyz2, Rps14, Lamtor1, Gm3373, Retn, Ifi27l2a, Gimap3, Basp1, Mndal,
LOC100044627, Rpl27, Rpl22, Mmp2, Rpl34, Iglc2, Mfge8, 2610028L16Rik, Vdac1, Ifi27, Pus7l, Rpl32, B2m, H4c8, Cd52, Mtm1, Psmd6, Tnnt1, Tceal7, Atp6v0e, 2310040G24Rik, Ppib, Casq1, Atp5pf, Ctbp1,
Csprs, Mgp, Cd81, Uqcrh, Srsf5, Ctsl, Sbf2, Tnfaip2, Tmsb10, Mpz, Uqcc5, Lyz1, Pim3, Sdhaf4, C79246, Col6a2, Ccl8, Fat1, Gm4354, Gask1b, Rps29, Srgn, Gabarap, Kera, Rps16-ps2,
Smarcd2, Marcks, A130040M12Rik, Col6a3, S100a8, Sh3bgrl3, Ctss, Rpl36al, Rpl36a, Tpm2, Mdh2, Capza1, Actc1, Myl6, Casq2, Mfap5, Gm2897, BC094435, Col3a1, GM3601, Hadh, Postn, Tdg, Ppp1r27, Aplnr, Ero1a,
LOC100048552, Nrep, Igkv8-30, Csrp3, Cxcl13, Pmp22, Ranbp9, Luc7l3, Acot13, Gm10269, Gapdh, Ndufb7, Pvalb, Fstl1, LOC100503721, Irf2, 1700091H14Rik, Plac8, Srp9, 1200015M12Rik, Tmsb4x, Sfrp2, Hmgb1l, Rps17, Bgn,
Ak1, Hacd1, Sparc

Set: CMAHP KO mouse GSE16438 sample 141
Study: GSE16438
